Organism: Homo sapiens
Source: Harmonizome dataset LINCS L1000 CMAP Signatures of Differentially Expressed Genes for Small Molecules
Set type: small molecule perturbation
Association: gene-small molecule associations by differential expression of gene following small molecule perturbation
Measurement: gene expression by L1000 assay

Increased expression (24):
- P4HA1 (prolyl 4-hydroxylase subunit alpha 1)
- CHN1 (chimerin 1)
- MYO6 (myosin VI)
- RAPGEF2 (Rap guanine nucleotide exchange factor 2)
- LIPA (lipase A, lysosomal acid type)
- PSPH (phosphoserine phosphatase)
- SLC39A6 (solute carrier family 39 member 6)
- SPAG4 (sperm associated antigen 4)
- TUFT1 (tuftelin 1)
- NOTCH2NLA (notch 2 N-terminal like A)
- FGFR3 (fibroblast growth factor receptor 3)
- VIM (vimentin)
- PTGS1 (prostaglandin-endoperoxide synthase 1)
- CSRP2 (cysteine and glycine rich protein 2)
- TOB1 (transducer of ERBB2, 1)
- CCNG2 (cyclin G2)
- CITED2 (Cbp/p300 interacting transactivator with ED-rich tail 2)
- C1orf54 (chromosome 1 open reading frame 54)
- BBOX1 (gamma-butyrobetaine hydroxylase 1)
- BPGM (bisphosphoglycerate mutase)
- CPM (carboxypeptidase M)
- E2F2 (E2F transcription factor 2)
- CRABP2 (cellular retinoic acid binding protein 2)
- KRAS (KRas proto-oncogene, GTPase)

Decreased expression (42):
- 1060P11.3
- BGN (biglycan)
- BHLHE41 (basic helix-loop-helix family member e41)
- C7 (complement C7)
- CADM1 (cell adhesion molecule 1)
- CALB1 (calbindin 1)
- CCND1 (cyclin D1)
- CHGB (chromogranin B)
- CLIC5 (CLIC family member 5)
- COCH (cochlin)
- COL18A1 (collagen type XVIII alpha 1 chain)
- CYP1B1 (cytochrome P450 family 1 subfamily B member 1)
- DHCR24 (24-dehydrocholesterol reductase)
- DUSP4 (dual specificity phosphatase 4)
- EGR2 (early growth response 2)
- EXT1 (exostosin glycosyltransferase 1)
- F5 (coagulation factor V)
- FRZB (frizzled related protein)
- HMGCS1 (3-hydroxy-3-methylglutaryl-CoA synthase 1)
- ID4 (inhibitor of DNA binding 4)
- IGFBP4 (insulin like growth factor binding protein 4)
- IGHM (immunoglobulin heavy constant mu)
- INHBB (inhibin subunit beta B)
- JADE2 (jade family PHD finger 2)
- KAZN (kazrin, periplakin interacting protein)
- MAP1B (microtubule associated protein 1B)
- NKX3-1 (NK3 homeobox 1)
- PCDH9 (protocadherin 9)
- PCP4 (Purkinje cell protein 4)
- PDLIM1 (PDZ and LIM domain 1)
- PRELP (proline and arginine rich end leucine rich repeat protein)
- PWP1 (PWP1 homolog, endonuclein)
- RAP1GAP (RAP1 GTPase activating protein)
- RPIA (ribose 5-phosphate isomerase A)
- RUNX3 (RUNX family transcription factor 3)
- SGCB (sarcoglycan beta)
- TAGLN (transgelin)
- TIMM9 (translocase of inner mitochondrial membrane 9)
- TM4SF1 (transmembrane 4 L six family member 1)
- TRIM2 (tripartite motif containing 2)
- ZFP36L2 (ZFP36 like 2 zinc finger CCCH-type)
- ZMIZ1 (zinc finger MIZ-type containing 1)

Gene set: BRD-K19687926_lapatinib_SKBR3_3_h_1.11_um
